Organism: Homo sapiens
Source: CM4AI KOLF21J CRISPRi Gene Perturbation Atlas, Harmonizome

Up-regulated genes (201):
QSER1, NRROS, PIWIL2, PADI4, KCNE2, IL18R1, SSBP1, CFB, PRPH, TMEM255A, APOL6, TMEM70, DCAF4L1, CD79A, IGF2R, AP1M2, CST11, GPR12, DNAJC22, GPD1, PSME1, CAPN14, TLE7, ZNF296, LRRC52,
REEP3, KCNA2, NT5M, SDSL, NMI, CYP3A4, TTC16, CTXND2, ESR1, APOBEC1, EPDR1, CD19, FCER2, APOL3, CAMK2A, YIPF7, MAGEB3, SYN3, MYO7B, TENT5D, CGB2, MSI2, SLC35G5, TFCP2, GDPGP1,
EOMES, CCL25, CAPS, PRSS37, SSTR1, NFKBID, ZNF560, TMEM179, SRL, FPR1, TMPRSS4, RFPL3, ZPBP, PTPN20, AMMECR1, AMN, ADAM29, SMYD1, PTGIR, LCN15, PSKH2, GDNF, ST18, PTH1R, NPIPB8,
ERAP2, CXCL13, FNDC4, QRFP, LIPC, PCDH8, ATRIP, PATE3, ATP13A5, SLC38A8, ABL2, ZFP3, GRAPL, PRR18, RNF148, TMEM132E, PTPN22, PATE2, TDRD6, SPATA31H1, C9orf57, JAML, BIRC3, C15orf62, KCNK7,
RASSF6, PSMD10, TEX48, MB, IFIT1B, CRYBB3, NMUR1, SLC6A1, NUPR1, FBXO47, ZC3H11B, GJB5, WFDC6, DPF3, C10orf105, CYBA, LRRC32, CCN6, SPATA3, MYOM3, FGF10, TBX20, SCML4, SMPD3, MSMB,
GUCA1C, ADSL, SAAL1, ERICH6B, TCERG1, MIOS, CD33, KNOP1, CD27, SCO2, NKX6-1, PSG8, GCGR, DNM3, SHOX, FANCF, CASP2, TENT5C, SMG8, TLR6, BRDT, PCDHGA9, CXCR4, METTL21C, SCGN,
CACNA1C, KLK3, ASIC3, CATSPERZ, LRTM3, S100A3, TRIM47, OR2A12, BTG4, KIAA1755, KLK11, MAGED2, CCDC127, PRSS55, DUOXA1, CHRNG, SCN3A, BRI3BP, H4C15, CFHR3, FCAR, MED20, CD3E, FEN1, COQ3,
HES3, SLC22A16, STXBP3, SLC2A5, FETUB, TNNI1, BNC1, ASB17, SLC6A20, ANXA10, CHRFAM7A, CYP4B1, ACSM1, PRSS22, CDR2L, DYTN, LCN1, TMEM213, EHF, ARRDC1, SPATA22, TTC9B, TBC1D3I, ARHGEF9, USP17L7,
SERPINE1

Silenced gene: ZNF223
